A549 OFLOXACIN 100NM 24H
Homo sapiens, Enrichr library Sciplex Drug Perturbation Signatures 2025

Set type: genes differentially expressed after treatment with a drug or compound
Resource: https://jaspar.elixir.no/

Up-regulated or higher (499):
ATP2B1, VKORC1, ARHGAP5, PWWP3A, CHCHD10, FLOT1, P3H4, HECTD4, RAD18, CCNY, RNF213, TXNDC12, AKR1B10, COL5A2, ATP5PB, HIP1, TMBIM6, SLC2A13, MCPH1, ABCC2, RPLP0, SDF2, MAPK6, KPNB1, LAMB3,
CLCN3, NEDD4, ITGA6, CIZ1, PHPT1, DDX50, EHMT1, CADM2, SKAP2, CD81, METTL8, SCCPDH, PTGS2, ECHDC2, NUCB1, FOXRED2, DIAPH2, BSG, PKM, RBM47, ACOD1, SLC26A11, CHD6, NSRP1, REXO2,
CLIP4, MGAT5, NEDD9, TOB1, ANO10, MKLN1, HLA-B, SEL1L, MARK3, LRP10, TACC1, LTBR, GLCE, GATAD2B, DIAPH1, PSMC3, CDC42, RTN3, PCYOX1, FXYD5, OSBPL1A, NPEPPS, CDC42EP4, XPO1, SSH2,
EIF2S1, ATP5MC2, TM4SF1, PIAS1, NRCAM, TPM3, RARRES1, MAP7, TRAPPC13, PPIG, ZC3H4, CHD9, SLC27A1, RBFOX3, SEC61A1, GPRC5A, CDIN1, INF2, RBMS2, UCHL1, PPP4R3B, CUEDC2, CAMK2N1, ZDHHC20, MYL12B,
PARG, SMCHD1, LRMDA, VAC14, ANKS1B, AKR1B1, GTF2A2, ANKRD13D, SMG1, LMAN2, JMJD1C, CAMKMT, MRPS11, LHPP, EPHX1, ATL3, SHOC2, ATG7, STAT3, USP40, RPS21, CLDN2, ARHGEF2, STX12, PSMC4,
SYNJ2, ARHGAP18, FAU, FADS2, RPL36, CASK, SNX17, UBE2E3, HECW1, BTN3A3, INTS3, CCND3, S100A4, SLC31A1, SLC6A4, CDR2, MRTFA, AKR1C2, CAB39, HID1, SLC49A4, CYP4F3, EFTUD2, ZMPSTE24, BICDL1,
CHD8, PRKCA, CDK13, RILPL1, NFIB, SMARCC2, KRT19, PPP2R5E, FTL, MBOAT7, XYLT2, ALDH1A1, CTSD, SACS, UGGT2, PPP1R13L, SCD, EMC3, COX7C, EREG, G3BP2, ZNF254, NEK6, ALYREF, ATAD1,
TYW1B, NRP2, CD151, SNCA, CPPED1, GORASP2, SCARB1, DNAJB1, HSD17B12, UBL4A, IKBKB, PLPP1, ODR4, LRRK2, DENND1A, USO1, TMEM160, ASXL2, NPRL3, ABTB3, LRRFIP2, CPNE4, SULT1A1, SFPQ, BCL6,
NCLN, IGF2BP2, TMCC1, APLP2, PHB1, SOCS6, DTX2, CLIP2, MAML3, SYTL2, AGFG2, BAZ2B, DST, IFFO2, SLC7A7, IRAK2, ANKH, CRTAP, PARPBP, ANXA11, LPP, TSPAN4, ZMYND8, SYT1, PAFAH1B3,
DOCK1, CD58, CBX5, KRT8, PTTG1IP, ICMT, BAZ2A, TSG101, LXN, METTL15, ECT2, CEACAM6, TBC1D14, DNAJC10, UGDH, PIP4K2B, SLC27A4, CCT3, RBM15, ST3GAL2, NINL, PPWD1, BASP1, SAMD12, ATP1B1,
AKR1C3, GOLT1A, SLC23A1, HEATR5A, PWWP2A, CDC42BPA, PTGR1, COPE, CHST11, SLC35B4, FLNA, UBTF, MEGF9, NCOA3, ITGAV, SH3RF2, MUSK, YIPF5, TUFM, VWA8, TIMP1, PVR, ABCC1, AAK1, FTH1,
CDK12, SLC38A10, SYNGR2, CASTOR2, MPPE1, SETD5, AP1S3, DCAKD, PLCXD3, JUP, MPZL1, ITSN1, HACD3, ITGA3, SCFD2, RANBP9, CUEDC1, URGCP, OSBPL10, RSRC1, NDUFAF7, RABGAP1, USP32, CLDND1, PSME3IP1,
FRMD3, ARL3, TM4SF20, NCEH1, GPX2, DDOST, IQGAP2, FBXL20, PISD, HSCB, ITM2B, CUX1, STX8, CDC50A, CACNB2, MYEOV, NRDC, SLC35F5, NQO1, NSD3, LPIN1, AKR1C1, S100A6, RGS3, GAPDH,
TNFSF15, OSBPL3, MTPN, ZNRF3, VPS72, TMEM41B, WDR45, ARHGEF12, COMT, EGFR, PHGDH, CAPN2, CD44, SREK1IP1, PRSS3, CLPTM1L, UIMC1, ZMIZ1, AK3, RNASEK, RPRD2, ARHGAP24, PCNX2, ITPA, GALNT1,
IP6K2, IFT88, SLA2, YIF1B, RPL32, LIN28B, ANTXR1, TNFRSF1A, AHSA1, DNM1L, NIPA1, TNRC18, SLC38A1, RALGAPB, LDLRAD3, SLC35E3, NRG1, DUSP16, PIGU, THSD4, BCAP31, GAB2, AUP1, SEMA4G, MAPKAP1,
PITPNM2, SPINT2, GULP1, NT5C2, FAM107B, CHORDC1, CELSR1, EPB41, RSRC2, ZMYM4, NDUFAB1, CD46, RC3H1, UBR4, DIS3L, CXXC1, TACC2, SYBU, POGLUT1, B2M, TAMM41, RNF217, NCKAP5, TOR1AIP1, SFTPA2,
EHF, CST3, RICTOR, EPDR1, MROH1, HIF1A, PRR12, DLG1, FCGBP, ZKSCAN1, ARHGEF3, ILRUN, BRMS1L, ACTN4, LDHA, DBI, TONSL, MYO18A, DTNB, VOPP1, UBR1, TRMU, ZC3H13, NHSL1, OPN3,
NR6A1, PGRMC1, TPD52L1, TAC4, NT5C3A, CLEC16A, BRI3BP, DOCK4, TPM4, WWOX, PTPRK, SIPA1L3, ALDH3A1, SLC6A6, NAPEPLD, CST1, S100A10, LDLR, FOXK2, MSI2, MGRN1, ARL15, CCT7, PPIP5K1, HECTD1,
SETX, FDFT1, LHFPL2, FKBP4, CNTN1, NEBL, DOCK9, RETREG3, R3HDM2, CUL3, SCGB1D1, FGD6, CNNM1, EGLN1, ANK3, TFDP1, EXOC6B, MYOF, CS, KANK1, CYB561A3, CHD4, CLU, AGFG1, DKK1,
DCAF10, BAG3, CALR, SMURF1, ZNF106, NSF, ANKRD11, ARPIN-AP3S2, CLPTM1, CSNK2A2, P4HB, HDAC4, PFDN2, SMYD4, S1PR3, TMEM164, PAQR5, GPR135, AGO3, GPC1, PPIB, MLEC, TNFRSF10A, APP

Down-regulated or lower (500):
MAP2K4, UNK, LUC7L3, ETNK1, DENND4A, SFMBT2, POU2F1, KIF13B, HDLBP, PLCB4, SH3PXD2B, JAK1, FAF1, PRRC2C, ENOSF1, FNDC3B, TC2N, SPPL2A, ATP5F1B, PM20D1, PLCB1, KHDRBS1, EIF3A, ATP8B1, LARP1,
NUFIP2, SRGAP1, TMEM87A, GOLGA4, USP9X, TCF25, ZSWIM6, TOP2A, RPL8, KANTR, PKP4, TAF15, ADPGK, B4GALT4, GOLGB1, CMIP, HEATR1, AK1, HSPA8, RBM3, SMIM44, SOS1, RPS17, SLC25A37, VDAC1,
CEP112, ASAP1, FBXO11, TANC2, NCOA7, SBNO1, BICC1, TMEM245, EIF4G2, LARGE1, PRKCE, EML4, AGAP1, THOC2, PDLIM5, PTK2, MORC4, ERBIN, DHX57, TBK1, SEPTIN9, SUCLG2, SNX6, N4BP2L2, YWHAG,
SETD3, CREBBP, ARPC2, SLC38A2, SYNRG, MPG, SLC12A2, ETV6, ANKRD28, NRF1, ST3GAL1, MACROH2A1, ALDH3B1, ADD3, WSB1, FBXO17, FYCO1, SLC20A2, ERCC6L2, WWC1, RFX7, REV3L, OGT, VRK2, SHANK2,
LRRC58, PRG2, SCMH1, PTPRM, ADAMTS10, LYN, NUP214, KTN1, SON, AKAP9, TOPBP1, ECPAS, ACTG1, UBASH3B, PLD5, NR3C1, TBCD, BAZ1A, FBXW11, MKI67, PHC3, MTA3, MBTPS2, PIR, FAM168A,
HDGF, LGR4, AP2B1, PPP4R3A, TFPI, HSP90B1, RTN4, GNB5, LAMB1, LRRK1, AKAP12, RAB1A, DMXL2, SPTBN1, MORF4L2, SRSF10, HPCAL1, SCAF11, MAP4K3, GPCPD1, IQGAP1, RPS6, FKBP15, FRYL, PPP4R1,
GTPBP4, KANSL1, CDC27, DCDC2, ANKRD33B, AKT3, RPS2, PUS7, SUMF1, IMMP2L, ANP32B, STK24, PDIA3, VMP1, BBX, TENT2, MTHFD1L, RPS16, NFAT5, MIGA1, DIP2B, CEP89, CNKSR2, ACTN1, RBBP6,
COMMD10, SLMAP, EP400, SNAP25, SEC23A, SGMS1, GSR, YTHDC2, CALU, PDIA5, BIRC6, SPAG1, PDE7A, KRT81, SNW1, ZFYVE16, EXT1, GBE1, CEBPZ, CSGALNACT1, EPB41L1, TUBD1, ATXN2, VPS36, USP3,
SEPTIN6, LARP4B, FMNL2, TXNRD1, ARMH3, ABTB2, DOCK5, MEIS2, KNTC1, TCP11L1, EXOC4, MLPH, SMURF2, UBE2E2, KDM2A, QRICH1, SRRM2, FCHSD2, RPL18, PUM2, GALNT10, FOXP1, MPRIP, ASXL1, FN1,
SNRNP70, SPRED2, VCP, POLR1A, ACLY, DGKD, PHLDB2, EIF4B, GRID1, UBE3C, SMAD3, ATP2A2, COL4A5, LGALS12, LIMD1, CENPF, MAP4, MSH3, MED13, SIN3A, BMERB1, RBM6, TPR, HNRNPU, NCOR2,
CACNA1D, EVA1C, GLIS3, GPD2, WDR70, NBEA, METTL16, CCND1, SHTN1, RNF216, RPS6KA3, PRPF8, KRIT1, PRAG1, CA12, TJP1, USP34, DYNC1H1, RBM26, ENO1, HNRNPR, RECQL, DENND4C, SPAG9, DNAAF9,
URI1, PLAUR, ORC5, GFPT1, CREB3L2, SMAD2, MBTD1, FOXK1, ATE1, SLC4A4, ALG8, FGA, UBTD2, ABLIM1, FGB, SERINC5, APBB2, FAM177A1, PPP1CA, SETD7, RRN3, AKAP13, RRM1, MED13L, TKT,
HKDC1, SINHCAF, TRPM7, RBM39, ZNF721, RAI14, NSD2, MCU, RTTN, PTP4A2, RAP1B, ITGB1, SF3B1, ETF1, TMEM51, IGSF11, GOSR1, CRIM1, PPP6R3, CYP24A1, SPPL3, LIMCH1, THSD7A, MAP1B, ALDH3A2,
WIPF1, HSPD1, KIFC3, YEATS2, EIF4G3, RPL7A, RPL23, YWHAZ, ZRANB3, STK32B, RARS1, NFIA, RNF19A, HIBADH, ELF2, CAPRIN1, MYO5C, PDE8A, POLK, YWHAQ, TBCE, PSD3, TTC17, DNAJB14, XPR1,
PLCH1, TUG1, BAIAP2L1, ARID4B, ASPH, SEC11A, MLH3, HNRNPA1, APTX, MUC5AC, CPSF3, DDX18, TSC2, NAA35, NUMB, STRN, PDE10A, RALY, PLEC, CHD1, KYNU, DOCK8, TNRC6B, RNF103-CHMP3, ARHGEF28,
CLIP1, NKTR, UTRN, TM9SF3, KLHL5, CNTNAP3B, RAB28, THRAP3, CENPP, SPIDR, ESF1, SUZ12, PEX26, FOCAD, ESYT2, IQGAP3, TUBB4B, PBX3, PAPPA, SLC7A5, SCAPER, SQSTM1, CADM1, MBD4, GCC2,
USP25, RACK1, NOP58, COP1, SPTAN1, ARHGAP26, ZNF609, AKAP1, BMPR1B, LRPPRC, DHRS3, C5, DSCAM, ZZZ3, VTI1A, BTG1, LIN9, PIKFYVE, PPP2R2A, TMEM156, NFE2L2, PDE4D, PTPN13, ERC2, ZNF638,
MLLT3, EHBP1, PI4KA, ZMYM2, PRKCSH, TRIP12, BCAS3, ALCAM, EGR1, PLEKHA5, NEO1, RRBP1, RAB11FIP1, TNPO1, KLF13, CDC25C, PAN3, SPNS1, FSD1L, TRAF3, ATXN3, ANXA2, ABL1, TTC7A, NRP1,
RBPMS, PDZD8, HSP90AA1, EPS8, GABRB3, UGGT1, SENP6, BLTP2, FARP1, MICU1, MRPS34, FBXW7, WNK1, KMT2C, TRA2B, PCDH9, EYA3, PPP3CA, CCDC57, GPATCH2L, MACROD2, VIM, MAPK8, DYNC1I2, RAPGEF2,
CFH, PAFAH1B2, MYO10, HP1BP3, MSRA, SRRM1, ELMO1, HOOK3, GLI2, MORF4L1, TBL1X, SLTM, GSE1, ACACA, RPL14, MYO1E, ZBTB20, SND1, EFNA5, PIK3CB, DENND11, SMC5, BRCA1, ANAPC11, FRMD5
